CPC001 HA1E 6H-dichlorobenzamil-10.0
Homo sapiens, Enrichr library LINCS L1000 Chem Pert

Set type: genes differentially expressed after treatment with a drug or compound
Resource: https://clue.io/

Up-regulated or higher (68):
- ABI2 (abl interactor 2)
- AKAP13 (A-kinase anchoring protein 13)
- ALDH9A1 (aldehyde dehydrogenase 9 family member A1)
- ALOX5AP (arachidonate 5-lipoxygenase activating protein)
- AP2S1 (adaptor related protein complex 2 subunit sigma 1)
- ARMC8 (armadillo repeat containing 8)
- ASGR2 (asialoglycoprotein receptor 2)
- B4GALT1 (beta-1,4-galactosyltransferase 1)
- CACNA1G (calcium voltage-gated channel subunit alpha1 G)
- CAPN1 (calpain 1)
- CAPN10 (calpain 10)
- CASP6 (caspase 6)
- CBLL1 (Cbl proto-oncogene like 1)
- CCDC144A (coiled-coil domain containing 144A)
- CCNF (cyclin F)
- CENPN (centromere protein N)
- CNOT8 (CCR4-NOT transcription complex subunit 8)
- COA1 (cytochrome c oxidase assembly factor 1)
- COL4A3 (collagen type IV alpha 3 chain)
- COPZ1 (coat protein complex I subunit zeta 1)
- CYP1A2 (cytochrome P450 family 1 subfamily A member 2)
- DBP (D-box binding PAR bZIP transcription factor)
- DCAF11 (DDB1 and CUL4 associated factor 11)
- DDX18 (DEAD-box helicase 18)
- EHD2 (EH domain containing 2)
- EPS8 (EGFR pathway substrate 8, signaling adaptor)
- ERG28 (ergosterol biosynthesis 28 homolog)
- FAM53B (family with sequence similarity 53 member B)
- GCLC (glutamate-cysteine ligase catalytic subunit)
- GNAI2 (G protein subunit alpha i2)
- HNRNPD (heterogeneous nuclear ribonucleoprotein D)
- IGF1R (insulin like growth factor 1 receptor)
- ING1 (inhibitor of growth family member 1)
- IPO9 (importin 9)
- ITGB3 (integrin subunit beta 3)
- ITPR3 (inositol 1,4,5-trisphosphate receptor type 3)
- KATNA1 (katanin catalytic subunit A1)
- KAZN (kazrin, periplakin interacting protein)
- KCND3 (potassium voltage-gated channel subfamily D member 3)
- KLHL9 (kelch like family member 9)
- MARS1 (methionyl-tRNA synthetase 1)
- MEAK7 (MTOR associated protein MEAK7)
- MTHFD2 (methylenetetrahydrofolate dehydrogenase (NADP+ dependent) 2, methenyltetrahydrofolate cyclohydrolase)
- NOTCH1 (notch receptor 1)
- NPBWR2 (neuropeptides B and W receptor 2)
- NR0B1 (nuclear receptor subfamily 0 group B member 1)
- NR0B2 (nuclear receptor subfamily 0 group B member 2)
- NR2F6 (nuclear receptor subfamily 2 group F member 6)
- P2RY14 (purinergic receptor P2Y14)
- P2RY2 (purinergic receptor P2Y2)
- PAH (phenylalanine hydroxylase)
- PARD3 (par-3 family cell polarity regulator)
- PLS1 (plastin 1)
- PMP22 (peripheral myelin protein 22)
- PMPCA (peptidase, mitochondrial processing subunit alpha)
- PNLIPRP2 (pancreatic lipase related protein 2 (gene/pseudogene))
- RARB (retinoic acid receptor beta)
- ST3GAL6 (ST3 beta-galactoside alpha-2,3-sialyltransferase 6)
- TAOK1 (TAO kinase 1)
- TAX1BP1 (Tax1 binding protein 1)
- TGFB2 (transforming growth factor beta 2)
- TGM1 (transglutaminase 1)
- TM2D3 (TM2 domain containing 3)
- TM4SF1 (transmembrane 4 L six family member 1)
- TOMM34 (translocase of outer mitochondrial membrane 34)
- TPI1 (triosephosphate isomerase 1)
- ZNF512B (zinc finger protein 512B)
- ZWINT (ZW10 interacting kinetochore protein)

Down-regulated or lower (28):
- GABRR2 (gamma-aminobutyric acid type A receptor subunit rho2)
- CEP135 (centrosomal protein 135)
- FUBP3 (far upstream element binding protein 3)
- DTNA (dystrobrevin alpha)
- CREBL2 (cAMP responsive element binding protein like 2)
- CDKN2D (cyclin dependent kinase inhibitor 2D)
- QTMAN (queuosine-tRNA mannosyltransferase)
- ANKRA2 (ankyrin repeat family A member 2)
- CLDN7 (claudin 7)
- ARID5B (AT-rich interaction domain 5B)
- HLA-DMA (major histocompatibility complex, class II, DM alpha)
- NOP14-AS1 (NOP14 antisense RNA 1)
- TSKU (tsukushi, small leucine rich proteoglycan)
- HAVCR1 (hepatitis A virus cellular receptor 1)
- BCL7A (BAF chromatin remodeling complex subunit BCL7A)
- CFLAR (CASP8 and FADD like apoptosis regulator)
- LPGAT1 (lysophosphatidylglycerol acyltransferase 1)
- CD7 (CD7 molecule)
- DRAM1 (DNA damage regulated autophagy modulator 1)
- ARHGAP25 (Rho GTPase activating protein 25)
- RHOA (ras homolog family member A)
- ANXA11 (annexin A11)
- BCLAF1 (BCL2 associated transcription factor 1)
- AKT1 (AKT serine/threonine kinase 1)
- CHI3L1 (chitinase 3 like 1)
- RGS2 (regulator of G protein signaling 2)
- BTC (betacellulin)
- ESS2 (ess-2 spliceosome associated protein)
